Organism: Homo sapiens
Source: Harmonizome dataset Tahoe Therapeutics Tahoe 100M Perturbation Atlas
Set type: drug perturbation
Association: gene-drug perturbation associations by differential expression of gene following drug perturbation
Measurement: gene expression by RNA-seq

Increased expression (100):
- MT2A (metallothionein 2A)
- PLAT (plasminogen activator, tissue type)
- SPARC (secreted protein acidic and cysteine rich)
- DCBLD2 (discoidin, CUB and LCCL domain containing 2)
- CD44 (CD44 molecule (IN blood group))
- PODXL (podocalyxin like)
- LOX (lysyl oxidase)
- GLIS3 (GLIS family zinc finger 3)
- B2M (beta-2-microglobulin)
- NUCKS1 (nuclear casein kinase and cyclin dependent kinase substrate 1)
- LAMC1 (laminin subunit gamma 1)
- SEPTIN9 (septin 9)
- MAP4K4 (mitogen-activated protein kinase kinase kinase kinase 4)
- HNRNPA2B1 (heterogeneous nuclear ribonucleoprotein A2/B1)
- NAV1 (neuron navigator 1)
- PALM2AKAP2 (PALM2 and AKAP2 fusion)
- CALM1 (calmodulin 1)
- MB21D2 (Mab-21 domain containing 2)
- SERPINE1 (serpin family E member 1)
- FNDC3B (fibronectin type III domain containing 3B)
- EFNA5 (ephrin A5)
- NHS (NHS actin remodeling regulator)
- CD59 (CD59 molecule (CD59 blood group))
- PRSS23 (serine protease 23)
- MCL1 (MCL1 apoptosis regulator, BCL2 family member)
- S100A10 (S100 calcium binding protein A10)
- RRM2 (ribonucleotide reductase regulatory subunit M2)
- DOCK5 (dedicator of cytokinesis 5)
- DHRSX (dehydrogenase/reductase X-linked)
- TFPI (tissue factor pathway inhibitor)
- HSP90AA1 (heat shock protein 90 alpha family class A member 1)
- AKT3 (AKT serine/threonine kinase 3)
- NEK7 (NIMA related kinase 7)
- ERBIN (erbb2 interacting protein)
- MED13L (mediator complex subunit 13L)
- HNRNPH1 (heterogeneous nuclear ribonucleoprotein H1)
- NAP1L1 (nucleosome assembly protein 1 like 1)
- PRRC2C (proline rich coiled-coil 2C)
- TPT1 (tumor protein, translationally-controlled 1)
- GAPDH (glyceraldehyde-3-phosphate dehydrogenase)
- H3-3B (H3.3 histone B)
- CSNK1A1 (casein kinase 1 alpha 1)
- MT1X (metallothionein 1X)
- DCAF6 (DDB1 and CUL4 associated factor 6)
- ATP13A3 (ATPase 13A3)
- ASPH (aspartate beta-hydroxylase)
- CDK6 (cyclin dependent kinase 6)
- SLC22A23 (solute carrier family 22 member 23)
- ATL3 (atlastin GTPase 3)
- DNMBP (dynamin binding protein)
- EIF2AK2 (eukaryotic translation initiation factor 2 alpha kinase 2)
- SP3 (Sp3 transcription factor)
- LMNA (lamin A/C)
- ZFAND3 (zinc finger AN1-type containing 3)
- HNRNPU (heterogeneous nuclear ribonucleoprotein U)
- WWTR1 (WW domain containing transcription regulator 1)
- HIVEP3 (HIVEP zinc finger 3)
- TUBB4B (tubulin beta 4B class IVb)
- SERPINB6 (serpin family B member 6)
- MSN (moesin)
- RNF144A (ring finger protein 144A)
- SMC4 (structural maintenance of chromosomes 4)
- YWHAE (tyrosine 3-monooxygenase/tryptophan 5-monooxygenase activation protein epsilon)
- CELF1 (CUGBP Elav-like family member 1)
- FSTL1 (follistatin like 1)
- TENM3 (teneurin transmembrane protein 3)
- MPRIP (myosin phosphatase Rho interacting protein)
- USP9X (ubiquitin specific peptidase 9 X-linked)
- ANKRD36 (ankyrin repeat domain 36)
- TPR (translocated promoter region, nuclear basket protein)
- BPTF (bromodomain PHD finger transcription factor)
- FAR1 (fatty acyl-CoA reductase 1)
- ITGA2 (integrin subunit alpha 2)
- DDX5 (DEAD-box helicase 5)
- PLXNA2 (plexin A2)
- PICALM (phosphatidylinositol binding clathrin assembly protein)
- ABTB3 (ankyrin repeat and BTB domain containing 3)
- SETD5 (SET domain containing 5)
- CUX1 (cut like homeobox 1)
- GLS2 (glutaminase 2)
- ADAM9 (ADAM metallopeptidase domain 9)
- CACNA2D3 (calcium voltage-gated channel auxiliary subunit alpha2delta 3)
- TRPC1 (transient receptor potential cation channel subfamily C member 1)
- TNIP1 (TNFAIP3 interacting protein 1)
- ABCC4 (ATP binding cassette subfamily C member 4 (PEL blood group))
- VEGFC (vascular endothelial growth factor C)
- RFTN1 (raftlin, lipid raft linker 1)
- SDCCAG8 (SHH signaling and ciliogenesis regulator SDCCAG8)
- NCKAP1 (NCK associated protein 1)
- DST (dystonin)
- DIP2C (DIP2 acetate--CoA ligase C (putative))
- CDH13 (cadherin 13)
- RPL23 (ribosomal protein L23)
- SMURF1 (SMAD specific E3 ubiquitin protein ligase 1)
- TEAD1 (TEA domain transcription factor 1)
- MYH9 (myosin heavy chain 9)
- COL5A2 (collagen type V alpha 2 chain)
- CYTH3 (cytohesin 3)
- MBNL1 (muscleblind like splicing regulator 1)
- PTPN12 (protein tyrosine phosphatase non-receptor type 12)

Decreased expression (100):
- HSPA5 (heat shock protein family A (Hsp70) member 5)
- HSP90B1 (heat shock protein 90 beta family member 1)
- VIM (vimentin)
- IGFBP3 (insulin like growth factor binding protein 3)
- FN1 (fibronectin 1)
- TMSB10 (thymosin beta 10)
- PDIA3 (protein disulfide isomerase family A member 3)
- AHNAK (AHNAK nucleoprotein)
- ABCA1 (ATP binding cassette subfamily A member 1)
- CANX (calnexin)
- ABI3BP (ABI family member 3 binding protein)
- TPM4 (tropomyosin 4)
- P4HB (prolyl 4-hydroxylase subunit beta)
- GBE1 (1,4-alpha-glucan branching enzyme 1)
- P4HA1 (prolyl 4-hydroxylase subunit alpha 1)
- ADAMTS6 (ADAM metallopeptidase with thrombospondin type 1 motif 6)
- DLG1 (discs large MAGUK scaffold protein 1)
- AKAP12 (A-kinase anchoring protein 12)
- HDLBP (high density lipoprotein binding protein)
- SUCNR1 (succinate receptor 1)
- SCD (stearoyl-CoA desaturase)
- BHLHE40 (basic helix-loop-helix family member e40)
- SQSTM1 (sequestosome 1)
- DIRAS3 (DIRAS family GTPase 3)
- COL8A1 (collagen type VIII alpha 1 chain)
- MARCKS (myristoylated alanine rich protein kinase C substrate)
- SLC38A1 (solute carrier family 38 member 1)
- NDRG1 (N-myc downstream regulated 1)
- PTMA (prothymosin alpha)
- KCNMA1 (potassium calcium-activated channel subfamily M alpha 1)
- VEGFA (vascular endothelial growth factor A)
- LIMS1 (LIM zinc finger domain containing 1)
- MAP1B (microtubule associated protein 1B)
- SERPINE2 (serpin family E member 2)
- ANXA2 (annexin A2)
- ERO1A (endoplasmic reticulum oxidoreductase 1 alpha)
- TFRC (transferrin receptor)
- SLC39A11 (solute carrier family 39 member 11)
- ZFP36L1 (ZFP36 like 1 zinc finger CCCH-type)
- RBMS3 (RNA binding motif single stranded interacting protein 3)
- RND3 (Rho family GTPase 3)
- LRRC17 (leucine rich repeat containing 17)
- ELL2 (elongation factor for RNA polymerase II 2)
- KDM3A (lysine demethylase 3A)
- LOC112694756 (uncharaterized LOC112694756)
- P4HA2 (prolyl 4-hydroxylase subunit alpha 2)
- MSI2 (musashi RNA binding protein 2)
- CALR (calreticulin)
- INSIG1 (insulin induced gene 1)
- PJA2 (praja ring finger ubiquitin ligase 2)
- RRBP1 (ribosome binding protein 1)
- ENO1 (enolase 1)
- PDIA6 (protein disulfide isomerase family A member 6)
- POTEF (POTE ankyrin domain family member F)
- PRKAG2 (protein kinase AMP-activated non-catalytic subunit gamma 2)
- HSP90AB1 (heat shock protein 90 alpha family class B member 1)
- CENPF (centromere protein F)
- HM13 (histocompatibility minor 13)
- RNF168 (ring finger protein 168)
- HSPA9 (heat shock protein family A (Hsp70) member 9)
- LMAN1 (lectin, mannose binding 1)
- MX2 (MX dynamin like GTPase 2)
- MMP12 (matrix metallopeptidase 12)
- SORBS2 (sorbin and SH3 domain containing 2)
- RPS6KA2 (ribosomal protein S6 kinase A2)
- EGR1 (early growth response 1)
- FTH1 (ferritin heavy chain 1)
- RNMT (RNA guanine-7 methyltransferase)
- ABL2 (ABL proto-oncogene 2, non-receptor tyrosine kinase)
- ZMYND8 (zinc finger MYND-type containing 8)
- SEC31A (SEC31 homolog A, COPII component)
- DDIT4 (DNA damage inducible transcript 4)
- SEC24D (SEC24 homolog D, COPII component)
- IL7R (interleukin 7 receptor)
- ITGA5 (integrin subunit alpha 5)
- JUN (Jun proto-oncogene, AP-1 transcription factor subunit)
- COPB1 (coat protein complex I subunit beta 1)
- IRF2BP2 (interferon regulatory factor 2 binding protein 2)
- EIF2AK3 (eukaryotic translation initiation factor 2 alpha kinase 3)
- ARPC2 (actin related protein 2/3 complex subunit 2)
- TNFRSF10B (TNF receptor superfamily member 10b)
- NGLY1 (N-glycanase 1)
- ARF4 (ARF GTPase 4)
- KRT81 (keratin 81)
- MXI1 (MAX interactor 1, dimerization protein)
- GFPT1 (glutamine--fructose-6-phosphate transaminase 1)
- BSG (basigin (Ok blood group))
- COPB2 (coat protein complex I subunit beta 2)
- PHLDA1 (pleckstrin homology like domain family A member 1)
- RAB1A (RAB1A, member RAS oncogene family)
- NAV2 (neuron navigator 2)
- TRAM2 (translocation associated membrane protein 2)
- DTNA (dystrobrevin alpha)
- IQGAP1 (IQ motif containing GTPase activating protein 1)
- BTG1 (BTG anti-proliferation factor 1)
- ANKIB1 (ankyrin repeat and IBR domain containing 1)
- IARS1 (isoleucyl-tRNA synthetase 1)
- ARF1 (ARF GTPase 1)
- ACBD3 (acyl-CoA binding domain containing 3)
- SLFN5 (schlafen family member 5)

Gene list: Ciclopirox_A-172
Ciclopirox perturbation in A-172 cell line (Tahoe Therapeutics)
